# AD-77-UF99_0.01uM

Organism: Homo sapiens
Source: Harmonizome dataset NIBR DRUG-seq U2OS MoA Box Gene Expression Profiles
Set type: drug perturbation
Association: gene-drug perturbation associations by differential expression of gene following drug perturbation
Measurement: gene expression by RNA-seq

Dose=0.01uM, (R)-1-(4-(6-(6-((R)-2-(3-fluorophenyl)pyrrolidin-1-yl)imidazo[1,2-b]pyridazin-3-yl)pyridin-2-yl)pyrimidin-2-yl)pyrrolidin-3-ol, TRKB Inhibitors;ALK Inhibitors;TRKA Inhibitors targeting ALK, NTRK1, NTRK2 (Novartis, 44470247)

Increased expression (2):
RPS11, TIMM8B

Decreased expression (14):
- TAF8 (TATA-box binding protein associated factor 8)
- KIF5B (kinesin family member 5B)
- PSEN1 (presenilin 1)
- RNF4 (ring finger protein 4)
- PFKM (phosphofructokinase, muscle)
- DHRS2 (dehydrogenase/reductase 2)
- ARMC7 (armadillo repeat containing 7)
- PDF (peptide deformylase, mitochondrial)
- MOB1A (MOB kinase activator 1A)
- SETD2 (SET domain containing 2, histone lysine methyltransferase)
- UTP6 (UTP6 small subunit processome component)
- DPY19L1 (dpy-19 like C-mannosyltransferase 1)
- AMDHD2 (amidohydrolase domain containing 2)
- GATAD2A (GATA zinc finger domain containing 2A)

Link: https://pubchem.ncbi.nlm.nih.gov/compound/44470247
